Gene list: GPR84 knockdown 96h PC3
Species: Homo sapiens
Database: Enrichr library L1000 Kinase and GPCR Perturbations
Set type: genes differentially expressed after knockdown, knockout, mutation or overexpression of the named gene
Resource: https://clue.io/

Up-regulated or higher (300):
A4GNT, AANAT, ABCB7, ABHD3, ADAM18, ADAMTS7, ADCYAP1R1, ADPRH, ADRA1B, AFG2B, AKIRIN2-AS1, ANK2, ANKRD26, ANKRD34C, ANKRD53, ANXA7, AP4S1, APBB1, ARAP2, ATP2A1, ATP2B3, ATP6V0B, ATP8A2, ATP8B3, AUH,
AVP, AVPR2, BAZ2B, BFAR, BTG4, C2CD2L, CACNB1, CALCRL, CAMK2B, CATSPERB, CBLB, CCDC93, CCL25, CCS, CDKN2AIP, CEBPD, CEP72, CFAP46, CHAT, CHD2, CLEC1A, CMAHP, CNOT4, CNTN5, COPA,
CRACDL, CTBS, CYLC1, CYLC2, CYP2U1, DCAF13, DDIT4, DGKI, DHRS3, DIAPH2-AS1, DNAI2, DNAJC4, DPM1, DPYD, DSCR4, DUSP21, DYRK3, E2F2, EDA, EGLN1, EN1, EXOC7, F2RL3, FAIM, FBP2,
FBXO40, FER, FGFR2, FLJ21369, FLT1, FOXD3, FRAS1, FUT1, FXR1, GABARAPL3, GABRG3, GADD45A, GAL3ST1, GALE, GDF11, GJA9, GJB5, GMEB2, GML, GNAS, GNRHR, GOLGA2, GOT1, GPD1, GPR135,
GPR15, GRID2, GRIK1, GRIN2B, GRIN2D, GRTP1, GTPBP1, GUCY2F, H2BC11, H4C6, HIGD1B, HLA-G, HOXD11, HOXD12, HRH4, HS3ST3B1, HSPA4, HSPA9, HTN3, HYDIN, IFNA1, IFNA4, IFNA5, IGSF1, IKZF2,
IL21, IL3, INTS1, IQCK, ITGB4, JMJD6, KCNA1, KCNE2, KCNQ3, KDM3A, KIAA0087, KIR2DL4, KRT12, KRT15, KRT24, LATS1, LBX1, LCOR, LINC01587, LOC100093698, LOC100131825, LOC100287483, LOC220077, LOC51145, LRIT1,
LRRC42, LRRC8D, MAGEB3, MAML3, MARCHF3, MC2R, MCPH1, MELTF, MGAT5, MKRN3, MLLT10, MMP27, MOCS1, MOGAT2, MRPL9, MSI1, MTSS2, MUC7, MYCBP, MYCNOS, MYH1, MYH14, MYL1, MYL9, MYOM2,
NCAPH2, NCDN, NCR1, NGF, NKX3-2, NPBWR2, NPY6RP, NR1H2, NSD3, NSMF, NSUN7, NTSR2, NUDT3, OGA, OGFOD3, OPRM1, OR10H2, OR1E1, OR2B2, OR2B6, OR7A10, OSBP, P2RX3, P2RY1, PACC1,
PADI4, PAPOLB, PCDHGA8, PCID2, PDC, PDE6H, PDPR, PF4V1, PFDN2, PKD1L1-AS1, PLSCR2, PNKP, POU4F2, PPP1R37, PREX2, PRKCA, PRKRA, PRR14L, PRSS12, PSG4, PTPRB, R3HCC1L, RANBP17, RAP1GAP, RLBP1,
RNASEH2B, RNF122, RNF17, RPE65, RPS15, RRH, RYK, SAFB2, SAMHD1, SCN11A, SDHC, SF3A3, SGCB, SHANK1, SIGLEC8, SIVA1, SLC14A2, SLC19A4P, SLC41A3, SLC4A7, SLC6A11, SLC7A4, SMAD4, SMAD5-AS1, SMR3A,
SMR3B, SNRNP70, SNX13, SOX30, SP100, SPAM1, SPATA6L, SPTB, SREBF1, SRY, SSX7, STAMBP, STAU1, STXBP5L, SUV39H2, SYNGR4, TAF4B, TBC1D29P, TBX2, TGFB3, THAP3, THPO, TIMP4, TLR4, TLR8,
TM9SF2, TNNI2, TPRA1, TRPC5, TRPV5, TSG101, TSHZ2, TSPO2, TTC23, TTLL5, TULP2, UPK2, VAC14, VIPR2, VPS28, WHR1, WRNIP1, WSCD2, ZFP36, ZMYM2, ZNF205-AS1, ZNF226, ZNF274, ZNF287, ZNF44

Down-regulated or lower (300):
SGCD ATF2 CCNA2 C5AR2 SCIN KIF2A NPPB IFT88 AURKC TCF3 PLAA PPARD RPL9 RPL4 SH3BP1 TRMT1L BPNT1 USO1 DCTD PSME2 AURKB EXO5 TREH KLHDC4 FAM32A
EIF4H PXN FAAP100 SLC43A1 FAM114A2 STK25 PUS1 RBMX FBXO41 SYN3 RPS13 CNPPD1 SUV39H1 NEUROD6 PES1 KCNC2 LBR ENTPD2 KRT3 CDX2 PCNA RAB31 PIN1 CDC45 ATP10D
DDB2 RPS29 ASMTL-AS1 SRPRA PRPF31 EGF SMC1A KLKB1 SLC15A1 HHAT NAGA F2R METAP1 SLC24A1 TMEM127 PAK1 MOSPD2 KIF14 GPBP1L1 NKX6-1 SPC25 PRRX2 SEM1 ARID3A HNF1B
RARS1 CYP2W1 PDX1 KIF2C AP3B1 TXNDC9 KLHL27 FASLG PSMG2 TMX1 PVR RPL32 SNRNP40 SIT1 DCT GOSR2 KIF4A GNAI2 CEMIP2 CYTH3 DDX46 FGF18 TTPA ATF6 MIIP
KEL ARPC4 GNAT2 PTCH1 NUDT18 TXN CELA2B GINS4 USP20 DNAJC17 MPZL1 SLC6A15 CTRL CHIA METTL5 PTPRN CCDC40 CREB1 RPLP0 RER1 LY6G6D TREX2 PTTG1 KDM1A BCAS3
PNN FEZ2 TGOLN2 SND1-IT1 HMGN2 CAB39 CENPI NUP85 ADAM3A PITPNB TRMT2A TMEM109 PPP2R5E RPL12 C1QTNF3 HERC6 OVOL1 CBR4 TIA1 CDK5R1 SCTR PRLH REN CBFA2T2 MRPS2
AGPAT3 KAZALD1 PGPEP1 KIAA0753 NOL6 PRDM11 NCOA3 FAM153A LAP3 MDN1 COX8A PJA1 CENPN MCL1 GOLGA1 ARMC7 ZNF76 THOC5 DCAF11 RUNX1T1 ATP5MJ RBM25 UTP3 IQCE MLEC
ID2 CORO1B KLK15 CENPA ZNF440 CDK19 RPS12 STK16 DDOST ZKSCAN5 EEF1E1 SLC35H1 INTS8 HNRNPD MELK SYBU FTCD MRS2 TP53BP1 MPHOSPH6 VPS13C USP46 ACBD4 HDAC6 GPR39
RACGAP1 TNK2 P2RY6 KRT8P12 YBX3 RPS15A SPECC1L ACTR1A BIN1 MPIG6B RPS3 A4GALT FLJ20712 TUBB3 TRRAP DNMT3B CROCCP2 PRDM8 FBXW2 CEACAM5 SPDEF SUPT20H TUBGCP2 RECQL RPL13P5
PLK4 CDKN2B EVX1 HSPA8 OGDHL TCTA CCNB2 SRSF6 RCL1 RBFOX2 LYRM1 BIN3 HNRNPH1 PLAAT1 ANKS1B ARHGAP17 RHCG RGP1 VSX1 IKZF4 LAMP5 IFIT5 GNB1 MFN2 ANKRD17
ZFP64 RBMS1 NUDT7 CNOT7 ITGAE TP53TG1 LOC57399 FARP2 SRP72 DGUOK CENPF IKBKB TPST1 CPEB3 FLJ42627 COPZ1 CXCR3 CD247 ARHGEF10L SRR KCNK10 RPS24 EEF1A1 ASMT SPOUT1
LIMS1 PRSS23 ZNF580 CLPS PHTF2 RUNX2 TLE6 ZBTB24 CRYGC CTDSP2 GRWD1 MAP3K14 HLA-DMB HUNK RNF186 POLR2D RHBG SLTM CDKN2A UPF3A CABP2 TRPC3 NUP188 DEGS1 KIF20A
